Organism: Homo sapiens
Source: Enrichr library LINCS L1000 Chem Pert
Set type: genes differentially expressed after treatment with a drug or compound
Resource: https://clue.io/

Up-regulated or higher (41):
NRN1, PSIP1, MYBL1, KIF20A, PHYH, SEPTIN10, TUBB2A, KDM3A, CDA, PRKACB, COL2A1, TIPARP, HACD1, PHLDA1, AQP3, UCHL1, ITM2A, MAL, ACTC1, MAFF, AXL, FADS1, PRKAG2, PRUNE2, SERPINB2,
CAV1, LPIN1, MAP7D1, FCER1A, RHOB, RRAGD, FOSL1, FNBP1, CCL5, FBXO7, SPRR1A, RDH11, JUND, TFF1, SLC26A2, NDRG1

Down-regulated or lower (46):
CCDC86, CDK1, CHI3L1, COL3A1, CRABP2, CTSH, CXADR, DTX4, FABP5, FGFR2, GCLC, GPX2, HLA-DRA, HLA-DRB1, IFI30, IGFBP7, KCTD12, KLF5, KRT19, LGALS3, MMD, MX1, MXRA5, NBEA, NFKBIA,
PDGFRA, PHKA1, PLAAT4, PRKAR2B, PTGIS, PTN, RGS2, ROBO1, SCGB2A1, SFRP4, SPINK1, SPRED2, SRSF6, TBC1D9, TCIM, TFAP2A, VAV3, VCAN, VNN1, VTCN1, XIST

Set: LJP007 HCC515 24H-tivantinib-10
